Cromolyn-1500 mg/kg in Water-Rat-Kidney-1d
Rattus norvegicus, Enrichr library DrugMatrix

Set type: genes differentially expressed in rat or human cells and tissues after a compound
Resource: https://ntp.niehs.nih.gov/drugmatrix/

Up-regulated or higher (337):
Creg1, Rps19, Ndrg1, Cd74, Tff3, Slc25a10, Tnpo3, Haao, Cdkn1c, Ndufaf8, Slc29a3, Cela1, Nfib, Calml4, Atp5po, Igfbp3, Rpl6, Wdfy1, Trap1, Dyrk2, Hk1, Ndufb8, Trappc6a, Odc1, Rbm8a,
Mgat1, Cops9, Spop, Rpl10, Pth2r, Atp6v1c1, Dohh, Mrpl30, Ggh, Camk2n1, Stard10, Mrpl45, Dph3, Psat1, Hcfc1r1, Crym, Psmd2, Sod2, Furin, Nr2f2, Mrpl27, Rnaset2, Tollip, Acyp1, G6pc1,
Naxe, Eif3g, Eef2, Acsm2, Fn3k, Vkorc1, Psmb7, Fahd2a, Nop53, Ndufb7, Uap1l1, Dnajc15, Dpp7, Mpnd, Fth1, Slc22a2, Sptbn1, Nme2, Prdx2, Ptgds, Col18a1, Idh3g, Polr2f, Mterf4, Eef1b2,
Etfb, Fbxw5, Copz1, Nherf1, Slc19a1, Mpp1, Khk, Ugp2, Tmem176a, Mrpl52, Csad, Tpcn1, Scnm1, Grpel1, Tatdn2, Zeb1, Slc17a5, Wbp2, C18h18orf32, Sult1a1, Mpst, Mfn2, Acadvl, Araf, S100a4,
Clcnka, Samm50, Cyp2e1, Uqcc2, S100a1, Acads, C13h1orf116, Slc25a4, Wfdc2, Ren, Dao, Tprg1l, Ndufa3, Rps8, Pts, Macrod1, Cdk19, Galm, Mbd3, Psma6, Zfp36l1, Rpl29, Mrps24, Mmp14, Dgkg,
Ap2m1, Cpne3, LOC682217, Dhrs11, Msrb1, Cox19, Cops6, Ldhb, Bckdhb, Lzts2, Comtd1, Txndc15, Vim, Xylb, Ip6k1, Pgam1, RGD1561181, Slc6a18, Mgst1, Gchfr, Aqp7, Cox5a, Bola1, Chmp6, Anapc2,
Sod1, Qki, Lamp1, Msl2, Pfdn1, Papola, Hspe1, Esd, Atp5mc3, Taldo1, Chdh, Abcc4, Alad, Cox7b, Psmc4, Aspg, Jtb, Zfp469, Pnrc1, Isyna1, Pttg1ip, Bex3, Mrpl18, Palm2akap2, Cryab,
Arid2, Rpl32, Sdf4, Psma4, Rpl10a, Psme1, Lman1, Rpsa, Tsc22d4, Acadl, Cideb, Ldhal1, Dcxr, Cxcl12, Tln1, Cotl1, Espn, Rps10, Gnmt, Gprc5c, Anapc5, Anpep, Atp5mf, Rack1, Trim35,
Plpp3, Cisd3, Ndufs7, Galnt2, Slc22a1, Cbs, Mrpl17, Gstt3, Uqcrh, Wbp1l, Slc22a18, Nf1, Erp29, Ephx2, Nomo1, Slc6a8, Micos10, Gpx3, Mrpl42, Akr7a3, Pbld1, Ybx3, Serping1, Umod, Thnsl2,
Dram2, Isoc2b, Pet100, Prodh2, Gda, Add3, Ndufb10, Tmem50b, Sgta, Ndufb5, Fuca1, Tagln, Mif, Apoe, Mrps16, Mrps23, Nedd8, Puf60, Ephx1, RGD1564906, Nme3, Cmc1, Acaa1b, Smad5, Rpl12,
Ybx1, Bcr, Ppp1r1a, Cuta, Cdhr5, Plbd2, Hbs1l, Mrpl28, Ndufa5, Stt3b, Slc4a4, Slc7a7, Nsmce2, Abcb10, Fgf9, Acy1, Comt, Igfbp5, RGD1565157, Washc3, Tgm2, Rps15, Tbca, Rab17, Rbpms2,
Klf9, Abhd17c, Rabl6, Eci3, Psmc2, Fxyd2, Slc7a12, Hexa, Gng13, Psmb3, Zfand6, Thap4, Mdh2, Pgk1, Kcna2, Timm13, Cbx6, Tmed9, Pah, Kmt5a, Rarres2, Lmbrd1, Paics, Rps17, Bmpr2,
Dus1l, Rhcg, Coa5, Tob2, Mxd4, Eif2s1, Rnpep, Gstt1, Slc25a3, Csde1, Capn3, Cfl1, Tst, Pccb, Atp13a1, Acaa2, Ak3, Rbp1, Clpp, Rps5, Hip1, Acss2, Btf3, Cltrn, Rps6,
Crat, Cib1, Rps11, Osgin1, Nr1h3, Dnajc3, Spp2, Plec, Fst, Ldha, Ces1c, Babam2

Down-regulated or lower (263):
Smagp, Pld2, Ubl3, Atp6v0b, Prdx1, Rpl39, Dio1, Uba2, Dync1i2, Tsen34, Cpeb4, Sdcbp, Psma2, Galnt11, Glul, Tpm4, Skap2, Rbm39, Arl2bp, Prps1, Bkgd, Prpsap2, Glod5, LOC103690178, Mmp9,
Nlgn2, Pnp, Hadhb, Mmp2, Ivns1abp, Plat, Mrfap1, Atp5f1a, Hmgb1, Serpini2, Pfdn5, Pole4, Chd1l, Mrps5, Nnt, Capn15, Fbln5, Uso1, G3bp2, Sypl1, Hmga2, Txndc12, Wdr13, Faap24, Calb1,
Ndel1, Nr1h4, Vps51, Auh, Snx3, Kdelr2, Slc30a9, Bri3, Sert1, Akr1a1, Pc, Smpd1, Igfbp2, Acadm, Tacr1, Pyroxd2, Rbbp7, Dusp2, Etnk1, Asxl1, Maged2, Slc3a1, Sult1c2a, Ugdh, Rpl23,
Bzw1, Acsl3, Cdc50a, Selenoh, Agxt2, Pabir1, Gdi2, Trpm7, Atp1b1, Bpnt1, Arf4, Sparc, Ppp1cb, Cycs, Plekhb2, Atp6ap2, Sft2d1, Slco1a1, Plpbp, Atp6v1a, Gclc, Snw1, Retsat, Phb2, Anxa1,
Nid2, Serp1, Nfe2l2, Psma1, Arl6, Hao2, Scn4a, Rps20, Atp5mc1, Sub1, Mrps7, Adamts1, Prph, Lamp2, Ppp2ca, Dennd5a, Trappc13, Picalm, Atp1b3, Fmo3, Gnpnat1, Map4k3, Adss2, Cd63, Fbp1,
Slc35b3, Golga7, Defb1, Nedd4, Pck1, Cisd1, Ibsp, Glyatl2, Lypla1, Dlat, Col4a5, Pecr, Gpm6a, G6pd, Anp32e, Akt1, Wls, Marchf6, Pcbp1, Pnrc2, Unc50, Ctsh, Tmed2, Txn1, Dennd6a,
Cryz, Sostdc1, Rida, Eln, Inhbe, Nipsnap1, Dstn, Popdc2, Pgrmc1, Mat2b, Smim14, G0s2, Npm1, Iah1, Pklr, Bcap31, Aadat, Uqcrc2, Trappc2, Dusp7, Slco1a8, Tnc, Hibadh, Kmo, Wtap,
Psmb4, UGT1A6, Sephs2, Rfk, Perp, Tmem252, Psmb2, Hnmt, Cyb5a, Cs, Dapk1, Btbd1, Gstp1, Rbis, Rnf5, Canx, Vegfa, Acsl4, Ran, Ankrd10, Cth, Tmem256, Banf1, HIAT1, Cdo1,
Gclm, Mrpl53, Egf, Ghdc, Timm23, Sorbs1, Mccc1, Mpc1, Pacc1, Adora3, Psme2, Ezr, Gadd45a, Prc1, Hnrnpk, Gsta2, Fam91a1, Enpep, Ube2b, Srsf11, Aldh6a1, Papss1, Hrg, Lactb2, Tmlhe,
Hspa8, Chmp5, Gatm, LOC685548, Nme1, Srsf5, Selenof, Arl8b, Ppp4r3a, Mgat3, Tceal8, P4hb, Src, Ankrd13c, Dnaja2, Amfr, Rraga, Bsg, Selenop, Cltc, Tspan3, Thada, Pgap6, Cnn3, Chst10,
Lyz2, LOC302085, Epcam, Pth, Ppp1cc, Vps29, Slc37a4, Txnip, Nptxr, Hadh, Atp5f1d, Emc3, Dhtkd1
